Gene set: BD-48-ZT65_1uM
Species: Homo sapiens
Database: Harmonizome dataset NIBR DRUG-seq U2OS MoA Box Gene Expression Profiles
Description: Dose=1uM, (E)-3-(3-chlorophenyl)-N-(2-((1,1-dioxidotetrahydro-2H-thiopyran-4-yl)(methyl)amino)-2-oxoethyl)acrylamide (Novartis, 51003603)
Link: https://pubchem.ncbi.nlm.nih.gov/compound/51003603
Set type: drug perturbation
Association: gene-drug perturbation associations by differential expression of gene following drug perturbation
Measurement: gene expression by RNA-seq

Increased expression (99):
GNG5, CD59, MRPS21, SF3B6, COX8A, NT5DC2, MBOAT7, TPM2, NDUFA9, ATOX1, NDUFA13, PCOLCE, RPL37A, KRT17, RPS5, RPL18, FAAP20, RPS18, S100A6, SEC61A1, TIMP1, SLC33A2, RABAC1, SCAND1, KEAP1,
EIF5AL1, BOP1, HMGA1, S100A2, SNRPB, ROMO1, MFAP2, TNNT1, PPDPF, HSD17B10, MOGS, SLC29A1, TRAP1, RPL18A, COX6B1, FUOM, DNPH1, ASL, HSPB1, NDUFB7, LSR, PKN1, ARC, TUFM, NDUFB10,
NDUFA3, CTSD, RPS14, C19orf33, GPNMB, PHPT1, ASPSCR1, TIMM8B, THOC6, PIH1D1, RPS15, ABHD16A, SHISA5, UBTD1, HYAL2, SSNA1, NDUFA11, P3H1, MYL2, NAA10, FIBP, TNNI3, RPL28, FAM50A, ATP5F1D,
FKBP2, MVP, ZYX, RBM38, NDUFV1, CDC20, TIMM17B, LGALS1, AP2S1, S100A9, PITPNM1, OBSL1, PTRHD1, MTLN, RPP21, CCT7, TLCD2, EIF6, LMF2, TMEM208, PDLIM4, PSMC3, ZNF441, ADRM1

Decreased expression (544):
RHOBTB3, PPP1CC, DHRS2, EEF1A1, RPL23, GTF3A, EIF3F, TAOK1, RAN, EID1, TIMELESS, PCLAF, POLE3, RAB5IF, CLPTM1L, SENP2, OSTC, SRSF9, RXYLT1, RPL4, ZNF185, RPS8, TARDBP, MRFAP1, RBPJ,
EIF4A2, NXN, PGK1, SWI5, TM4SF1, JPT1, RPS12, LPIN2, TMPO, COX7A2L, RPS6, KDM5A, RPL37, NPM1, NSD2, TPT1, DYNC1H1, RRM2, SDF2L1, COX7C, NDC1, CNTROB, SLC19A1, CUL4B, NFKBIA,
EIF1, RPS23, TMSB10, TWF1, LIN9, IAH1, TPM1, SERF1A, CYTH3, LDHB, RPS4X, DARS2, COX7A2, CCT6A, YBX3, SAMD1, RPL9, ADIPOR1, SUCLG1, VDAC2, IFT20, STOM, RPL27A, TOMM5, RSL24D1,
DYNLT1, LAMTOR5, MCMBP, FANCI, CCNA2, ADGRD1, SRFBP1, UBE2V2, MUS81, S100A10, STMN1, PLS3, HINT1, ZNF281, RPS20, NAE1, MTHFD2, DKC1, DDX5, PCLO, PXMP2, CTBP2, FKBP3, DDIT3, RPS27A,
CALM2, MKRN2, TXNL1, GLO1, MED13, PSMG3, UGGT1, FEN1, KLHL12, RPL12, RPL26, RPL5, BECN1, TPX2, NAP1L1, EIF4G2, CHCHD2, NBEAL1, RCAN2, CREB1, DPM1, VOPP1, MAGEA1, BEST1, SLBP,
LRRC37B, TUBA1B, UBE2E3, CASC3, ARPP19, ZC3H15, CCT2, TUBB4B, AAMDC, ETV5, ACO1, RPL23A, PRAME, SLC25A5, SRXN1, LSM5, RHOA, BBS7, SSRP1, RNF11, TXNL4A, TOR1A, HJURP, PRKAB1, POP5,
ETFA, SRSF2, SLC71A2, TK2, PPIA, ABHD10, PMEPA1, IFI27L1, RMDN3, TGFB2, TMX4, YBX1, ZNHIT6, CDK2AP1, PEBP1, RNASE7, MAP1B, HSBP1, POLG2, TYMS, XAGE1A, GID8, DNAJA1, CCT5, CCDC6,
POLR1B, RPL26L1, NUDCD2, COPB2, SSH2, MLEC, SRSF7, RPS17, ABCE1, AHCY, SRSF3, ACTL6A, FAM241A, CLTC, NDUFS2, SET, BIRC5, RTRAF, MAGEC1, PPP2R2A, VMP1, GOLGA7, ACSS2, VDAC1, ZMIZ1,
IRF2BP2, DTL, THYN1, ERH, SND1, GLRX5, LANCL1, TMEM97, ANKS6, PSRC1, COA4, TRIM11, FAM20B, MYO5B, MTAP, VHL, CDCA8, PSMD9, SPG21, ANP32B, ATL3, NSD3, TRAF3, ATP6V1G1, KBTBD4,
MAPK1IP1L, SNRNP25, FAR1, SLC25A3, ENSA, DNAL1, EIF3M, RPS13, FBXO5, CFL2, CAV1, GUCD1, NAA50, TUBA1C, DCAF12, TMCO1, IFT52, MPC1, NDUFS4, AJUBA, GNAS, WTAP, TIA1, HNRNPK, NUP155,
VTI1B, GPR107, SEC16A, COA6, STK32C, DHX15, USP13, RFC2, SIVA1, CD44, ALDH7A1, NCBP2AS2, PCMT1, SLC25A13, ZCCHC17, MTHFD1L, RIOX2, VPS45, LLPH, RPL10A, STX2, INTS10, RAB7A, RSRC2, BORCS7,
API5, EI24, SRGAP2, CDKN3, IL11RA, TCF7L2, OSBPL9, IFT57, ESCO2, NDUFB5, FGFRL1, SPATS2, BNIP2, DUT, NUAK1, STX1A, CFAP20, BRK1, LIAS, SRP19, MAPRE1, ARL6IP5, SVBP, USP36, CAPN2,
BANF1, SLC25A36, SEMA4B, ARL6IP1, ZPR1, ANXA5, PDCD2, SPCS3, EXOSC3, POLR2B, AKR1B1, RPL17-C18orf32, CCT4, MSH6, DHX33, DNAJA2, HHAT, NDN, EBNA1BP2, CEP85, HNRNPC, DYNLL1, MPP3, KPNA2, CFH,
GPN1, TXNDC11, COG3, CPSF6, PTPN21, ZFP62, USP21, RAB5B, ADNP2, MDM4, CDC23, PIGBOS1, SUB1, RPS3A, MAD2L1BP, TINF2, SELENOS, SRSF1, ATP5PF, SMIM12, TSPAN6, CNBP, TRMT5, SNRPD3, FTH1,
USP1, COPS9, PFDN5, SKP1, KHNYN, IDH1, TTC23, NCBP2, SNX24, SRD5A1, GTF2A2, LRRC58, USP39, MRPS10, GGCT, HIF1A, THOC7, DBI, GOLPH3L, PPFIA1, PLEKHA1, ZNF749, TXNDC9, HAT1, KLHL21,
DHX36, MSANTD3, COX6C, SLC30A9, LRR1, RSRP1, SHOC1, PGP, POLR1A, ZNHIT3, SPC25, BTN3A3, AP5M1, ARPC5, OXCT1, ANKRD54, MRPL50, WAC, DHX40, CAP1, PSMA5, RNF139, SRPK1, SMAD5, LDHA,
FSTL1, AFG3L2, PITPNB, RPL35, RPUSD4, MAP1LC3B, UQCRQ, CEP104, CLNS1A, CNOT7, SOAT1, CAPZA1, KRT10, WASHC5, TRIM26, WDR54, RHNO1, TMEM184B, ASH2L, TOMM20, C11orf58, GMNN, RPS27L, RBM28, TRIM44,
SEC62, TOR1B, PPP2CA, POLR2K, C14orf119, RIC1, SEPHS2, SDHD, IPO13, PPA1, SETD7, BEX2, ATXN2, MDFIC, MED7, EIF4EBP2, PTTG1, SLC25A21, NMU, TMED10, CIAO2A, C1GALT1, SIK2, RPS21, ITPK1,
LRRC28, PACS1, TAF7, BUB1, NARS2, RTF2, CA13, PTP4A2, BOLA3, CTNNA1, NDUFB2, TRIM37, EEPD1, DNM1L, TPI1, HERPUD1, HYLS1, NCOR1, TOR1AIP1, MTMR12, ANAPC16, MFAP3L, MTCH1, APTX, EIF1B,
ASPH, CKLF-CMTM1, TOMM70, GABPA, MACF1, ZNF426, WDR41, PPIF, TXNDC12, PSMB2, ARGLU1, RBM3, TRNAU1AP, CMAS, TIPE1, FKBPL, MAK16, BUB3, E2F2, NUBP2, TXNDC17, ARPC1A, UFD1, CZIB, LARP6,
DDIAS, GNB1, ASPM, ENOPH1, NME7, STYX, SEC23IP, SAMD8, APOBEC3B, MMS22L, ARL5A, RNGTT, CGRRF1, TSLIG2, AP2B1, CDC6, MFAP1, CERS6, PANK2, BNIP3L, PTPRK, PIF1, RPL14, CHURC1, SMIM20,
ANKRD37, PGM3, IFIT5, HS2ST1, ZNF830, NDUFAF7, VPS53, YWHAE, ERGIC2, DR1, TEAD1, RPS24, EIF3D, ANKS1A, PSMB1, RPL34, SLC25A19, TVP23C-CDRT4, CETN2
